Organism: Mus musculus
Source: Enrichr library Microbe Perturbations from GEO
Set type: genes differentially expressed after infection
Resource: http://www.ncbi.nlm.nih.gov/geo/

Up-regulated or higher (552):
Vmn2r78 Dtx3l Clcn7 Lax1 Clec9a Lck Ctla4 LOC637260 Lgals3bp Tapbp Gm5424 Ccl2 Cd68 Clec5a Eif2ak2 Lrg1 Gpr141 Coro1a Iigp1c Igkv4-68 Ly96 H2-L Psme2b Gbp11 C1qa
Snord14e Stat2 Ifi209 Kif15 Nfkbie Mmp13 H3c8 Rab7b H2-M2 Lcp1 BC094916 Rab32 Cyp2a22 Hif1a Igkv5-43 Cybb Ciita Cmpk2 Fcer1g Trpm2 Snord1b Snord118 Aoah Sp110 Art2b
Gbp3 Ifng Parp14 Ptpn22 Cd8a Fcgr4 Phf11d Il1b Clec4e Sirpa Gm12250 Gimap3 Nlrc5 Cd28 C1qtnf3 Dock10 Procr Ctsw Gla Psme1 Il33 H2-T23 Siglec1 H2-T25 Alkal1
Tgtp1 Iigp1b Slfn10 Hcls1 H2-K2 Gas2l3 H2-Q8 C1rb B2m Icos H2-T10 Mmp12 Parvg Pik3cg Ccl6 Tpx2 Cxcr6 Ccl19 Ccl5 Itgax Cdk1 Capg Ly9 Mafb Trim30e-ps1
Apol7c Bcl2a1c Mis18bp1 Pla2g7 Itgam Ctsc A530040E14Rik Rtp4 Itgal Mthfd2 Gvin-ps6 Oas3 Slc7a11 Igkv6-15 Mlkl Depdc1a Vnn1 Vcam1 Xcr1 Timp1 Ly6c1 Calhm6 H1f5 Ly6i Hmgb2
Dnase1l3 Sfrp1 Fpr2 Bub1b Fyb1 H3c6 Parp11 Il2rb Or13a27 Coxfa4l3 Slfn2 Spi1 Igkv10-96 Vav1 H2-DMa Ms4a6b Kif22 Rigi AI607873 Ifi211 Phf11a Gna15 Cep55 Ccl7 2410024N13Rik
Ncf1 Oasl2 Stat1 Ifi44 Fcgr1 Ncapg2 Cxcl9 Cd83 Ctss Trafd1 Hk3 Ms4a4b Psmb10 Csf2rb2 Brip1 Itgb2 Nampt Unc93b1 Tbxas1 Thy1 Hpgds Tlr1 Igkc Oas1a Il1a
Gzmk Asf1b Lilrb4a Cd200r4 C1s1 Anpep Pnp Ifit2 Kif11 Clec4n Cd80 Prim1 Pla2g2d Tlr2 Il12b Spc25 Nt5c3 Il2rg Trgv6 C2 Tap2 Cxcr3 Ifit1 Ms4a6c Slfn8
Cysltr2 Mx2 Ifi202b Sema4a Sp140l1 Cip2a Knl1 Ifit3b Ifi213 Acod1 H2-Q6 Cd3d Gvin4 H2bc7 Slamf7 Vmn2r71 Atp8b4 Casp4 Tapbpl Lcn2 Malt1 Tnip3 Klrk1 Pclaf Cd3g
Tnfrsf1b Cxcl11 Slfn9 Gpr65 Ect2 Or5v1b Il1rn Ly86 Tnfrsf9 Cxcl13 Trat1 Rgs1 Pdcd1lg2 Ptprc Slamf8 Il18rap Zfp947 Gpnmb Ifi47 Itk Rnf149 Xaf1 Acp5 Gm7609 Steap4
Bcl2a1d Hmox1 Lair1 Themis Rasgrp1 Lacc1 Herc6 Setdb2 Psme2 H3c3 Laptm5 LOC435333 Cd74 Slamf9 Tifa Mcm6 Ccr2 C3 Kif20b Slc15a3 Slfn1 Tap1 BC023105 Isg15 Top2a
Gbp8 H2-Ab1 Arhgap30 C1qc Ccne2 Zfp709 Serpina3h H2-T22 Cd48 Ms4a4c Or52a24 Ccnb1 9330175E14Rik Clec4a1 H2-Oa Vmn1r4 Tnfaip2 C3ar1 Klra2 Gpr171 Tmem106a Zbp1 Gpr33 Tagap F10
Irf9 Cd6 Orm1 Cd69 Tlr7 H3c11 Slc7a2 Cst7 Gbp6 Gpr141b Ms4a7 Cd96 Tnfaip3 Ubd Gbp2b Arhgdib Klrg1 Gvin1 Ube2l6 Samd9l Apol6 Clec4d Racgap1 Apol11b AF251705
H2bc23 Il23r Arhgap11a Plbd1 Ogfr H4c6 Irgm1 Rsad2 Trim12a Milr1 H2-Q1 Mki67 Cd226 Tlr11 Irf7 Ccna2 Tnf Saa3 Mmp14 Smpdl3b Chil3 Phf11c Clec12a Ifi27 Igkv4-80
Fcgr3 Clec4a3 Lpcat2 Vaultrc5 Epsti1 Trim30d Cd3e Hpse Pira2 Plac8 Tlr13 H3c14 Jchain Cfb Nkg7 Stat4 Gm8221 Msr1 H2-M3 Itih4 Naip2 Gm12185 Usp18 Cd72 Ttc39c
Igkv4-59 Tacc3 BC147527 Wfdc17 Il18bp Tmem229b Clec7a H3c2 Trim30a Ifi205 Plaat3 Igsf6 Apol9b Sema4d Gatm Slc26a4 Gbp2 Wars1 Aim2 Gm4841 Aif1 Serpinb9 Ifit3 Ccr6 Cd52
Ctsz Cenpi Pira11 Irf8 Snx10 Klri1 H2-Ea Cdkn1a Serpina3f Myo1f Trim21 Aldh1a2 Or2aj6 Gvin-ps3 Dhx58 C1qb Gbp9 Gbp7 Ms4a6d Rnf19b Zfp991 Mpeg1 Lat Cd53 Cd84
9930111J21Rik2 P2ry14 Ifi27l2a Il12rb2 Mcemp1 H2-DMb2 Psmb9 Ccdc122 Ifi203 P2ry13 Shcbp1 Hells Oas2 Tgfbi H2-Eb2 Irf5 Lst1 Samhd1 Ccl8 Inhba Ccr8 Irf1 Mela Bst1 Ptpn6
Klrb1b Cd4 Trim5 Ccl12 Gm5431 Rrm2 Rnu2-10 Cyth4 H2-Aa Nos2 Klrc1 Gbgt1 AW112010 Ifih1 Cd300lf Lamp3 Lpxn Bst2 Parp12 Gbp4 Ly75 Lcp2 Sp140l2 Plek Snord14d
Gvin2 Cenpf Rnf213 Cd274 Atp6v0d2 Gimap7 LOC100038947 Erap1 Mir186 Apol7b Slc11a1 Bcl2a1a Havcr2 Ddias Nckap1l Xlr4c Lap3 Mx1 Batf2 Ncapg Gzmb Bub1 Gdap10 Arhgef12 Themis2
Il10ra Rac2 C1s2 Gbp5 Smc2 Glipr2 P2ry10 Pld4 Slamf1 Kynu H2-Eb1 Ccr5 H2bc3 Slc7a8 Cx3cr1 Fgl2 Cd86 Trip13 C4a Irgm2 Ighv1-26 Cxcl5 Il21r Cxcl10 Ly6a
Ifi30 Cd180 Nuf2 Or5d39 Apoe Nlrp1c-ps Csf2rb Casp1 H2-K1 Adgre1 Pla2g1b H3c10 Cxcl16 Ddx60 Tlr12 Psmb8 Lgals9 Trim12c H2-Q7 Ptafr Lilrb4b Ido1 Sting1 H2-Q5 Tyrobp
Ccl3 Cenpq

Down-regulated or lower (48):
Ca4, Nr1d1, Rgs2, Snord104, Tpm2, Egr1, Acta1, Mir145a, Myot, Cd209a, Krt26, Ccn1, Mylpf, Pcdh12, Mybpc1, Tnni3, H19, Edn1, Dbp, Cd101, Neb, Myh1, Myl2, Igkv4-91, Cxcr2,
Slc5a12, Fos, Alas2, Btg2, Ampd1, Or5ac16, Atp2a1, Daw1, Actn3, Depp1, Tnnt3, Tnnc2, Fhl5, Erdr1x, Tbx3, Myh2, Retnlg, Pvalb, Mmp9, Mup3, Cd209c, Or6c66b, Myl1

Set: Mycobacterium tuberculosis_mouse_lung_GDS4967_microbe:222
Study: GDS4967
